Gene set: melengestrol
Species: Homo sapiens
Database: Harmonizome dataset LINCS L1000 CMAP Chemical Perturbation Consensus Signatures
Set type: small molecule perturbation
Association: gene-small molecule associations by differential expression of gene following small molecule perturbation
Measurement: gene expression by L1000 assay

Increased expression (3):
EFHC1, IVL, NFATC4

Decreased expression (4):
- KLHDC2 (kelch domain containing 2)
- NR3C1 (nuclear receptor subfamily 3 group C member 1)
- SLC6A20 (solute carrier family 6 member 20)
- DIXDC1 (DIX domain containing 1)
